Organism: Homo sapiens
Source: CM4AI KOLF21J CRISPRi Gene Perturbation Atlas, Harmonizome

Up-regulated genes (229):
CDH5, SAMD4A, CYP2C9, PPEF1, SERPINB13, ABCB11, NR1H4, ZACN, SMIM31, PYGO2, TGM7, SLCO1C1, NLRP6, ATE1, IGBP1, MAPK11, BTBD19, AGAP2, FAM9B, S100A1, DCAF1, CCDC185, GFI1, ZNF667, GRM6,
CDH9, C9orf57, CCNB3, LRRIQ4, FNDC8, PTGFR, DPPA2, ISLR, CCDC120, KCNH3, FGFBP2, CATSPER3, FOSB, STING1, HKDC1, HEPN1, STX11, KHK, COL1A1, SACK1A, CCNF, CIMIP2B, NHLH2, KBTBD2, SERINC2,
DOK2, C1orf146, FIMP1, DCAF4L2, RPL27A, OR5A2, PATE4, GYPB, LITAFD, PNMA5, CNR2, MPP4, OTOP2, MMGT1, ZDHHC14, EFCAB9, DOCK2, CHL1, SPDYE9, PAG1, CLDN34, C18orf63, HES2, C8G, OVOL1,
TSPAN32, GOLGA8T, SLC5A8, ALDH3B1, IL17REL, CFAP74, RNF222, AGTR1, C11orf16, UNC5C, KLF18, FGF7, CEACAM21, DOCK1, DKK3, TECRL, H3C13, LAMA4, CLIC2, LIME1, TREML1, CCN1, LAIR1, WHRN, DMRT1,
C3orf22, SERPINE1, PATE1, ANKRD30A, MOV10L1, OR13A1, FOXC2, CTXND2, DNAJB11, BATF, B3GNT6, SNW1, FKBP15, GPR160, HBE1, PCDHA6, TMEM270, ADGRF1, ADRA2A, RAMACL, DLK2, ADGB, ROBO2, ART1, GOLGA8R,
WFDC13, CDCA8, DDI1, C4BPA, FGF17, MYF6, BTG4, SPINT4, LRRC32, SMLR1, CPA3, CAP1, CYBB, CDC20B, ATP2B1, RHAG, OR4D9, DDX53, NKX2-6, ZSCAN5B, USP26, GALR3, GATA4, SLC22A11, PLPPR5,
NMUR1, KCNK4, IL31RA, NUDT5, MIP, PPP1R14C, RNASE7, GBF1, ALAS2, ANXA13, DNAAF19, ANKRD33, CD22, CRHBP, KAZALD1, TKTL2, ITGB7, GARIN1A, MYH13, EFCAB3, BHLHE40, TEX48, HHIPL2, CFAP97D2, PRG2,
ZMYND10, JSRP1, BUD13, TPTE, TRPM8, FGR, PRR18, LOXHD1, PTPN22, SRSF10, APOL6, GPR6, ACOT1, TAS2R46, FAM209A, SMIM22, CA5A, ONECUT3, SCN2A, BSX, CFAP184, GFRA3, C1GALT1C1L, TDRD10, NR1I3,
SUSD1, TMEM132C, CD68, TAF1A, OR13G1, POP4, BOLA2, ARL15, MEIS1, CDH17, PIK3C2G, PHF24, CCR3, KPNA4, NFE2, EPCIP, PRDM16, A3GALT2, ZNF648, KCNK3, FBXO40, TNC, TRAPPC14, ZNF843, B4GALNT1,
EMX2, BLVRB, SLC5A7, MAB21L3

Silenced gene: MICAL1
